CPC006 PC3 24H-isoliquiritigenin-10.0
Homo sapiens, Enrichr library LINCS L1000 Chem Pert

Set type: genes differentially expressed after treatment with a drug or compound
Resource: https://clue.io/

Up-regulated or higher (20):
ADH5 AKT1 CDKN2D CEP290 COPZ2 CYP2R1 DPM2 DTL ERG FBXL6 IFT122 IL6ST KANSL1L LDB3 MEIS3P1 NBR1 PCCB PTK2B SMC1A SMNDC1

Down-regulated or lower (27):
CES3, ADAMTS7, EFHD1, MFNG, TIMELESS, TRIM2, HTR3A, DLEC1, CD58, SPAG7, DUSP3, APOOL, HNRNPH3, ACOX1, DCUN1D4, APOE, LSR, HTR2C, KIF18B, ATF1, FZD1, ANKRD12, RECK, CD164, GUF1,
ACTB, CAPN3
